# BRD-K02708799_GSK-1059615_HT29_24_h_1.11_um

Organism: Homo sapiens
Source: Harmonizome dataset LINCS L1000 CMAP Signatures of Differentially Expressed Genes for Small Molecules
Set type: small molecule perturbation
Association: gene-small molecule associations by differential expression of gene following small molecule perturbation
Measurement: gene expression by L1000 assay

Increased expression (205):
MVP, JUP, 1060P11.3, MFAP5, SELENOP, IRF9, SPINK4, GOLGA8H, SLC3A1, TRPM4, ERBB3, KDELR2, IFI44L, MXI1, NFIB, AKR1C3, TMSB15A, SULT1C2, MTUS1, MX2, GRAMD2B, HPGD, YPEL5, LGALS3, GSTT1,
RAB29, HEPH, RAP1GAP, GOLGA8B, NR2F2, BEX1, ABLIM1, HLA-G, HLA-F, ARMCX1, CP, PTPRK, SIDT2, LOC100505650, TNFSF10, DEPP1, IDS, WDTC1, CD55, SH3BGRL, IFITM1, ORAI3, CTSA, LYZ, FCGBP,
SGK1, IGBP1, FOXO4, ANXA4, C2CD5, PHYH, KLF5, NUPR1, QPCT, ACKR3, SELE, STAT1, PSMB8, SLC1A4, BIK, IGHM, TOX, CNOT2, S100P, FGFR2, CD24, IRS2, PLXND1, RABAC1, ALDH5A1,
PAN2, SSPN, RETREG2, INA, MYH14, TSPYL5, GOLGA8A, DNM1L, CTSG, TNS1, TPP1, NIPSNAP1, SPINK1, ISG15, TRAPPC6A, PAPSS2, ASS1, PEG3, AKR1B10, NID1, RAB4A, BTN3A2, CCDC92, NOP53, ERBB2,
H3-3B, AHR, HDAC6, CEP68, SPINT1, EDN1, SLC35E2B, PELI2, DCLK1, CD93, IGKV1-5, MINDY1, SPATA20, BST2, PLCB4, SYNM, INAVA, ATP9A, ABCC3, INSR, LGALS3BP, NDRG1, IGLJ3, PBXIP1, IGKC,
RNASE1, DAPK1, MTSS1, DMXL2, HERC6, RNASET2, F13A1, ENO2, VIM, PTEN, ADAMTS1, C14orf132, BTG1, TXNIP, NPTX2, MGP, PDCD4, EFNA1, HLA-B, RBM6, SERPINB9, IFI27, MX1, VGLL4, HOOK2,
SYNE2, KRT7, PLAC8, EFNB2, CFB, HLA-E, DNAJC12, DDX17, DNAJB2, SOX4, RSRP1, RPL31, PPIC, DPYSL2, CYBA, NEAT1, MMP7, RGS5, PIK3IP1, SPINT2, GAS6, GSN, DEFB1, AZU1, MARCKSL1,
TFPI, MAOA, HOXA5, IFI6, TCFL5, PDK4, REG1A, PBLD, CITED2, KRT19, DLK1, PROM1, TST, PDZK1IP1, RAB13, PNMA2, LCN2, SCAND1, GAS2, TRIM2, IGHD, GPNMB, CLEC11A, IFIT1, NR4A2,
CEACAM6, CAST, TUBA1A, ITM2C, GAS1

Decreased expression (139):
- ABCC5 (ATP binding cassette subfamily C member 5)
- ACP3 (acid phosphatase 3)
- ACSL1 (acyl-CoA synthetase long chain family member 1)
- ADH1B (alcohol dehydrogenase 1B (class I), beta polypeptide)
- AQP3 (aquaporin 3 (Gill blood group))
- AREG (amphiregulin)
- ARPP19 (cAMP regulated phosphoprotein 19)
- ATP1B1 (ATPase Na+/K+ transporting subunit beta 1)
- AUTS2 (activator of transcription and developmental regulator AUTS2)
- BASP1 (brain abundant membrane attached signal protein 1)
- BCAT1 (branched chain amino acid transaminase 1)
- C6orf62 (chromosome 6 open reading frame 62)
- C7 (complement C7)
- CADM1 (cell adhesion molecule 1)
- CALM3 (calmodulin 3)
- CAV1 (caveolin 1)
- CCL18 (C-C motif chemokine ligand 18)
- CCNA2 (cyclin A2)
- CCND2 (cyclin D2)
- CD36 (CD36 molecule (CD36 blood group))
- CD48 (CD48 molecule)
- CDC20 (cell division cycle 20)
- CDK1 (cyclin dependent kinase 1)
- CHST15 (carbohydrate sulfotransferase 15)
- CKS2 (CDC28 protein kinase regulatory subunit 2)
- COL4A2 (collagen type IV alpha 2 chain)
- COL4A6 (collagen type IV alpha 6 chain)
- COL5A2 (collagen type V alpha 2 chain)
- CPB1 (carboxypeptidase B1)
- CTNNAL1 (catenin alpha like 1)
- CTSC (cathepsin C)
- CXCL12 (C-X-C motif chemokine ligand 12)
- CYTL1 (cytokine like 1)
- DDX10 (DEAD-box helicase 10)
- DDX21 (DExD-box helicase 21)
- DDX39A (DExD-box helicase 39A)
- DLC1 (DLC1 Rho GTPase activating protein)
- DNAJA3 (DnaJ heat shock protein family (Hsp40) member A3)
- DUSP2 (dual specificity phosphatase 2)
- EFEMP1 (EGF-like fibulin extracellular matrix protein 1)
- EIF5A (eukaryotic translation initiation factor 5A)
- EMP1 (epithelial membrane protein 1)
- ENC1 (ectodermal-neural cortex 1)
- EREG (epiregulin)
- F3 (coagulation factor III, tissue factor)
- FABP5 (fatty acid binding protein 5)
- FHL1 (four and a half LIM domains 1)
- FOSL1 (FOS like 1, AP-1 transcription factor subunit)
- FST (follistatin)
- GABBR2 (gamma-aminobutyric acid type B receptor subunit 2)
- GATA3 (GATA binding protein 3)
- GINS2 (GINS complex subunit 2)
- GLIPR1 (GLI pathogenesis related 1)
- GLRX2 (glutaredoxin 2)
- GPM6B (glycoprotein M6B)
- GPR171 (G protein-coupled receptor 171)
- GPX3 (glutathione peroxidase 3)
- GRWD1 (glutamate rich WD repeat containing 1)
- HBB (hemoglobin subunit beta)
- HMGB2 (high mobility group box 2)
- HOPX (HOP homeobox)
- HOXB2 (homeobox B2)
- IARS1 (isoleucyl-tRNA synthetase 1)
- ID1 (inhibitor of DNA binding 1)
- ID3 (inhibitor of DNA binding 3)
- IDI1 (isopentenyl-diphosphate delta isomerase 1)
- IFRD2 (interferon related developmental regulator 2)
- ISOC1 (isochorismatase domain containing 1)
- KLHL7 (kelch like family member 7)
- KRT17 (keratin 17)
- KRT5 (keratin 5)
- KRT6A (keratin 6A)
- LEF1 (lymphoid enhancer binding factor 1)
- LMO3 (LIM domain only 3)
- LPL (lipoprotein lipase)
- LPXN (leupaxin)
- LSM1 (LSM1 homolog, mRNA degradation associated)
- LTF (lactotransferrin)
- LYPLA1 (lysophospholipase 1)
- MAGEA3 (MAGE family member A3)
- MMD (monocyte to macrophage differentiation associated)
- MSMB (microseminoprotein beta)
- MUC16 (mucin 16, cell surface associated)
- NAMPT (nicotinamide phosphoribosyltransferase)
- NAT1 (N-acetyltransferase 1)
- NEK2 (NIMA related kinase 2)
- NPL (N-acetylneuraminate pyruvate lyase)
- NQO1 (NAD(P)H quinone dehydrogenase 1)
- NTS (neurotensin)
- NXT1 (nuclear transport factor 2 like export factor 1)
- ODC1 (ornithine decarboxylase 1)
- PAK1IP1 (PAK1 interacting protein 1)
- PCNA (proliferating cell nuclear antigen)
- PDGFRA (platelet derived growth factor receptor alpha)
- PDLIM1 (PDZ and LIM domain 1)
- PDZK1 (PDZ domain containing 1)
- PEA15 (proliferation and apoptosis adaptor protein 15)
- PHLDA1 (pleckstrin homology like domain family A member 1)
- PLK1 (polo like kinase 1)
- PNO1 (partner of NOB1 homolog)
- POLE2 (DNA polymerase epsilon 2, accessory subunit)
- PPAT (phosphoribosyl pyrophosphate amidotransferase)
- PRPF4 (pre-mRNA splicing tri-snRNP complex factor PRPF4)
- QDPR (quinoid dihydropteridine reductase)
- RAD23B (RAD23 nucleotide excision repair protein B)
- RAD51C (RAD51 paralog C)
- RBP1 (retinol binding protein 1)
- RFC3 (replication factor C subunit 3)
- RGS1 (regulator of G protein signaling 1)
- RRP15 (ribosomal RNA processing 15 homolog)
- S100A8 (S100 calcium binding protein A8)
- S100A9 (S100 calcium binding protein A9)
- SCARB2 (scavenger receptor class B member 2)
- SCEL (sciellin)
- SCGB2A1 (secretoglobin family 2A member 1)
- SCGB2A2 (secretoglobin family 2A member 2)
- SHC1 (SHC adaptor protein 1)
- SIK1 (salt inducible kinase 1)
- SLC35F2 (solute carrier family 35 member F2)
- SLC7A5 (solute carrier family 7 member 5)
- SNAI2 (snail family transcriptional repressor 2)
- SNRPB (small nuclear ribonucleoprotein polypeptides B and B1)
- SNRPG (small nuclear ribonucleoprotein polypeptide G)
- SRM (spermidine synthase)
- SSBP2 (single stranded DNA binding protein 2)
- STC1 (stanniocalcin 1)
- STK17A (serine/threonine kinase 17a)
- STXBP6 (syntaxin binding protein 6)
- THBS1 (thrombospondin 1)
- TIMP3 (TIMP metallopeptidase inhibitor 3)
- TMEM70 (transmembrane protein 70)
- TPM4 (tropomyosin 4)
- TUBB2A (tubulin beta 2A class IIa)
- TUSC3 (tumor suppressor candidate 3)
- TWF1 (twinfilin actin binding protein 1)
- UBE2S (ubiquitin conjugating enzyme E2 S)
- UPK1B (uroplakin 1B)
- VDAC1 (voltage dependent anion channel 1)
- WDR1 (WD repeat domain 1)
